Organism: Homo sapiens
Source: Enrichr library LINCS L1000 Chem Pert
Set type: genes differentially expressed after treatment with a drug or compound
Resource: https://clue.io/

Up-regulated or higher (89):
PAPSS2, MBP, LTBP2, SERPINA3, KLF4, RGS2, SNHG32, SLC7A11, RNASE4, MAOB, PDGFA, DUSP3, S100A14, GALC, SDC2, ASNS, TFF3, PLA2G2A, NRCAM, AKR1C2, AKR1B10, YWHAE, RNASE1, HBB, PPP1R3C,
NPR3, ME1, NIBAN1, TFF1, DAB2, PPIC, WARS1, AKR1C1, PLSCR3, NEBL, FOXG1, STX1A, RPL38, ALDH6A1, GDF15, RPS11, AKR1C3, DCLK1, CLDN3, KRT19, STAT1, HMOX1, IGFBP2, TFPI, TPD52L1,
TENT5A, HTATIP2, ISLR, STK26, FXYD1, CSRP1, PLPP3, PHGDH, EMX2, COG5, WSB1, XBP1, SEL1L3, DICER1, TP53, SOX9, GSTP1, SLC75A1, MAP7, CSF2RB, S100A9, CHI3L1, GLRX, CXCL5, KLF2,
DUSP4, CLU, S100A8, SFN, SEC22B, ISG20, FBXL12, CXCL8, TMEM45A, VCAM1, NNMT, EIF5A, C6orf62, PYCR1

Down-regulated or lower (33):
- A2M (alpha-2-macroglobulin)
- BACE2 (beta-secretase 2)
- CEMIP2 (cell migration inducing hyaluronidase 2)
- CRELD2 (CRELD disulfide isomerase 2)
- EBP (EBP cholestenol delta-isomerase)
- EIF5B (eukaryotic translation initiation factor 5B)
- ENAH (ENAH actin regulator)
- ERBB3 (erb-b2 receptor tyrosine kinase 3)
- FZD6 (frizzled class receptor 6)
- GPRC5B (G protein-coupled receptor class C group 5 member B)
- HLA-DQA1 (major histocompatibility complex, class II, DQ alpha 1)
- IER3 (immediate early response 3)
- IFI16 (interferon gamma inducible protein 16)
- IFITM1 (interferon induced transmembrane protein 1)
- LGALS3BP (galectin 3 binding protein)
- LSM6 (LSM6 homolog, U6 small nuclear RNA and mRNA degradation associated)
- LYPD1 (LY6/PLAUR domain containing 1)
- MCM4 (minichromosome maintenance complex component 4)
- MOK (MOK protein kinase)
- NR1H2 (nuclear receptor subfamily 1 group H member 2)
- PEG10 (paternally expressed 10)
- PMM2 (phosphomannomutase 2)
- PRKCA (protein kinase C alpha)
- QKI (QKI, KH domain containing RNA binding)
- RSL1D1 (ribosomal L1 domain containing 1)
- SLC6A8 (solute carrier family 6 member 8)
- SPARC (secreted protein acidic and cysteine rich)
- TGFA (transforming growth factor alpha)
- THY1 (Thy-1 cell surface antigen)
- TIPARP (TCDD inducible poly(ADP-ribose) polymerase)
- TNS3 (tensin 3)
- VGLL4 (vestigial like family member 4)
- VTCN1 (V-set domain containing T cell activation inhibitor 1)

Gene list: LJP007 A375 24H-amuvatinib-10
